Organism: Homo sapiens
Source: Harmonizome dataset NIBR DRUG-seq U2OS MoA Box Gene Expression Profiles
Set type: drug perturbation
Association: gene-drug perturbation associations by differential expression of gene following drug perturbation
Measurement: gene expression by RNA-seq

Increased expression (21):
- MYL6 (myosin light chain 6)
- FKBP1A (FKBP prolyl isomerase 1A)
- ID1 (inhibitor of DNA binding 1)
- CIB1 (calcium and integrin binding 1)
- SERP1 (stress associated endoplasmic reticulum protein 1)
- DDIT4 (DNA damage inducible transcript 4)
- VAPA (VAMP associated protein A)
- NT5DC2 (5'-nucleotidase domain containing 2)
- RPL37 (ribosomal protein L37)
- TIMM8B (translocase of inner mitochondrial membrane 8 homolog B)
- RBBP8NL (RBBP8 N-terminal like)
- PMEPA1 (prostate transmembrane protein, androgen induced 1)
- UPP1 (uridine phosphorylase 1)
- PPDPF (pancreatic progenitor cell differentiation and proliferation factor)
- KRT34 (keratin 34)
- EID3 (EP300 interacting inhibitor of differentiation 3)
- SCD (stearoyl-CoA desaturase)
- RPL31 (ribosomal protein L31)
- ID3 (inhibitor of DNA binding 3)
- PGP (phosphoglycolate phosphatase)
- RPL30 (ribosomal protein L30)

Decreased expression (7):
BIK, ZXDB, BMP4, MAB21L4, HAUS5, PTP4A3, PDLIM1

Gene set: BB-94-HN41_10uM
Dose=10uM, N-(1-cyclohexyl-2,3-dimethyl-5-oxopyrazol-4-yl)-12-(trifluoromethoxy)-3-oxa-4-azatricyclo[8.4.0.02,6]tetradeca-1(10),2(6),4,11,13-pentaene-5-carboxamide, SMAD-1 inhibitor targeting SMURF1 (Novartis, 92131113)
Link: https://pubchem.ncbi.nlm.nih.gov/compound/92131113
